Organism: Homo sapiens
Source: Harmonizome dataset NIBR DRUG-seq U2OS MoA Box Gene Expression Profiles
Set type: drug perturbation
Association: gene-drug perturbation associations by differential expression of gene following drug perturbation
Measurement: gene expression by RNA-seq

Increased expression (2):
- TRAP1 (TNF receptor associated protein 1)
- NT5DC2 (5'-nucleotidase domain containing 2)

Decreased expression (1):
- HNRNPDL (heterogeneous nuclear ribonucleoprotein D like)

Gene list: BA-65-YU25_0.1uM
Dose=0.1uM, 5-Methyl-2-(2',4'-dichloro-3'-methylanilino)phenylacetic acid, Cyclooxygenase-2 Inhibitors targeting PTGS2 (Novartis, 23642285)
Link: https://pubchem.ncbi.nlm.nih.gov/compound/23642285
